# K562 MESNA 10NM 24H

Organism: Homo sapiens
Source: Enrichr library Sciplex Drug Perturbation Signatures 2025
Set type: genes differentially expressed after treatment with a drug or compound
Resource: https://jaspar.elixir.no/

Up-regulated or higher (500):
GALNT10, UGGT1, STYXL1, TSR1, CR1L, SMARCC1, WIPI2, ATAD2, SCARB1, DAND5, IGF2BP1, DENND4C, BAZ1B, ANXA4, ACTN1, RCOR1, WT1, ZFP36L2, HIC2, COX7C, THUMPD3, TPR, LYPLAL1, STAU2, HBA2,
AHNAK, PRKDC, BICD1, THAP12, RLF, HMGB1, ERCC1, GATD1, AHCYL2, LUZP1, CCND1, VPS41, NEMP1, HPCAL1, CSDE1, SLTM, TERF2IP, KHDRBS1, GOLM2, KMT2E, INTS7, HBA1, RRM1, NETO2, YME1L1,
MBOAT2, ATP7B, ZFPM1, AARS1, YWHAE, CENPE, GIPC1, IMMP1L, BAZ2A, DROSHA, RPS6KA3, CENPP, FARS2, GRIPAP1, RERE, CSTF3, RHOQ, MAP4K5, EIF3L, MTIF2, USP47, MORC3, PIEZO1, EIF3B, BRD4,
SUCLG1, SRP54, YARS1, ZBTB20, CSNK1A1, ACACA, TBC1D14, NSMCE2, SUMO1, AGR2, HADHB, LAMP1, TAC4, RELN, SATB2, RASSF1, NCAM2, ITGA2B, ZRANB3, MBNL1, OXSR1, ZKSCAN1, KIF20B, OLA1, DNAJC1,
VWDE, CD47, STXBP3, MLXIP, TXNDC12, ASH1L, SLC30A5, NSD2, MINDY3, TSC22D1, NSA2, RHOA, PLIN3, PMM2, TMEM117, SMC1A, TRIM33, MBOAT7, NBEAL1, UBA2, CADM2, ZMYM2, HMGCS1, MAFG, SCAF11,
CHAF1A, CENPF, TMEM131, STAT5B, ZNF280D, GMPR, RFC2, HP1BP3, RAB23, LUC7L3, TBL1X, MAP3K14, CHSY1, SNX27, SLC6A6, NUF2, ATP5MC3, THRB, RRAS2, NCOA1, SSH2, PIP4K2A, WDPCP, THOC2, PPP2R1B,
CLSPN, VKORC1L1, PUS7, HNRNPU, WWTR1, NPM1, DDX6, ZNF655, HSPA5, TBCK, TOP2A, PDE4D, CDK6, NR6A1, BRIP1, CD2AP, AK1, SRPK1, PPP1R12B, PARN, DGCR8, HBG1, ERC2, IGF1R, CDC14A,
FBXO11, ABRAXAS1, EXOC6, HBZ, CENPO, PPIG, LPGAT1, CDK5RAP2, LAPTM4B, ZWILCH, STARD10, NLK, DCBLD2, ACSM3, DHDDS, RABGAP1, MBOAT1, CFAP70, TBC1D23, SLC3A2, H2AC6, GNB1, TACC1, ELAPOR2, ABI2,
ZMYND8, PKN1, ATP6V0E1, NAMPT, MED13, CELSR2, SORCS1, ASCC3, PUM1, PDIA6, ABI1, NEDD4, ADAMTS6, NEMF, ATF6, ZFAND6, EHMT1, TAF12, RBBP6, DYNC1H1, CTCF, IQCB1, MYO9B, ABHD3, WASL,
SLC19A1, FBXL17, RTL10, FAM13A, KATNIP, CFAP161, ZNF609, SMIM44, PROS1, SSBP2, HBE1, MBD4, MMAB, KIAA0232, RREB1, PICALM, MAP2K5, RPS23, HSP90AA1, MCM6, M6PR, SNX29, SPG7, RAPGEF2, GIT2,
DLG5, TFPI, GEN1, CCDC138, EHBP1, ZGRF1, RPRD1A, LSM4, EZH2, CDC25A, NUCKS1, TARS3, CPPED1, NOL3, PRRC2B, IFT74, SELENOI, NUP205, DCAF7, PFKFB4, YTHDF2, TMEM59, FDPS, ANKS1A, PTGES3,
RNF10, HNRNPH1, GALK2, DOCK9, HUWE1, PPP2R5E, WDR43, NR3C1, KMT2C, CEP350, NBAS, IGFBP4, MZT2A, ZNF212, GPC6, ARMC8, H4C8, PRKCQ, PDE7A, NSD3, ZNF169, ST8SIA6, HECTD4, FBXO42, BDP1,
PILRB, DNAJB6, TCF12, RAD18, MCU, MAP4K3, GRB2, TTC28, KIF13B, SCAF4, RAD51C, TLK1, UPF2, SLC25A2, ZNFX1, ANKRD11, PLEKHM2, NUP107, PKN2, NASP, ZHX3, STIL, SPAG9, PI4KA, ZCCHC7,
ACER3, TCF7L2, PDE10A, CHEK1, GLYR1, TMEM41B, SEC13, HOOK2, NLRP1, ADAMTS14, NCKAP1, TTC17, UBE2D2, RAB3GAP2, ACTR3B, TFRC, LATS1, SPOP, CNOT4, SMARCC2, ATM, ZNF644, DCUN1D1, RPS8, FAM222B,
RHOT1, TMED8, SYNGAP1, PTPN1, ARAP3, COL18A1, ZBTB4, TMEM63A, MPP2, MRPL1, ANKRD28, DNAJC24, PIP5K1C, DUT, DARS1, TWSG1, KIF1B, CDK17, IQGAP1, GOLGA2, FBXL20, NUSAP1, LMBR1, ARID2, SCFD2,
MTF2, ATP6V1A, PSME3IP1, CWC22, PPP3CB, LDLR, ST3GAL2, CCNY, MTOR, ZMIZ1, LYPLA1, BRCA2, SOCS4, TRNAU1AP, CHCHD2, XPR1, SEPTIN6, MACROD1, OTUD5, SLC2A3, RPS9, NCOA3, TRIM27, SP3, NFX1,
TMEM192, UGGT2, LNPK, RHAG, TTC21B, ATRX, TLK2, TCF25, CERS6, AIG1, GAPDH, ATP13A3, PPP1R8, GABBR1, SKA2, XKR3, RBL1, SLC39A6, UBE2D3, RBBP4, BUB1B, CAMK2G, ITFG1, FAF1, IL6ST,
LRRFIP2, EIF2AK1, LIMS1, NALF1, UTRN, RNF138, DDX39B, DNAH14, HIP1, PRPF40A, SLC35F5, ZBTB35, QRICH1, PDLIM5, ACYP2, TXNRD1, EPRS1, ARID1B, CES2, IWS1, COMMD1, GTF3C1, YWHAQ, UVRAG, MCEE,
SLC25A17, ZFPM2, AKAP9, TAOK3, EEF2, ARHGAP24, MDM4, UBE2R2, CLEC16A, SPC24, EIF4G2, ARMC1, MLH1, HNRNPAB, QPRT, ITGA5, HBG2, SMG1, EIF4B, TENM1, PTH2R, RPS19, RNF157, ABCC1, RBM20,
TRIM44, TOP1, ZNF500, RPL38, FANCB, TOP2B, KLHL18, HSPD1, IGF2BP2, RAB10, ZNF106, UBE2H, TPX2, PLEKHA5, SPATS2L, AP1S2, CHD9, TMOD3, PHF14, TAF15, SMG9, SNAPC4, STXBP5, FRYL, AACS

Down-regulated or lower (498):
UBA6, BZW2, PPM1D, KAZN, COPA, SEC11A, ECPAS, SLC25A21, SFPQ, POGZ, PRKAR1B, USP14, LIMA1, EMP3, CPEB3, TMSB10, MAGT1, MIPOL1, AP3D1, PSEN1, GABRG3, MVB12A, ARID3A, LRRFIP1, USP15,
PPP2R2A, NUP155, G3BP2, NPEPPS, DENND1A, LARS2, ADAMTS3, R3HDM1, PDE4A, DSTN, RUNX1, NEDD4L, CCDC57, SSR1, PRKCA, PFDN1, GON4L, SLC22A4, ZCCHC10, COG4, MRTFA, PSMA1, ARF1, PCM1, PRR14L,
OSBPL9, KDM5B, DHX30, ITGB5, THRAP3, WDR44, ITPRIP, IARS1, CEP85L, DRC8, TRPS1, TADA2A, HSP90AB1, SETD5, PPFIA1, INTS1, NDC1, RPLP2, YIPF6, KANSL1, MAP2K7, CANX, GRAP2, ANK1, LSM14A,
FGD6, KIFC3, RPL15, DNM2, BCAT1, PTPN2, SUMF1, PPARGC1B, PTPN7, FAM120A, BCL7A, PLEKHA4, TAOK1, VPS13B, SBNO1, AHCY, RHBDD2, DLG1, SPAST, NPLOC4, TYW1, BRAF, NDUFC2, HOMER1, SF3A3,
TBCE, DCAF6, LIN28B, ATP2C1, ADARB1, PRMT5, ALDH1A2, MARK3, FOXO3, RAD51B, ASAP1, SCD, CCT3, ELOVL6, ZC3H13, IMMT, PCBP2, ACIN1, WWOX, ADGRB3, PHF21A, PDE3B, SLC25A13, RAD54L2, HOOK3,
TSC22D2, MAP4, YES1, TRMU, POLE2, CD59, SOD1, SEC16A, NDUFS4, TRAK1, RBM3, VPS13D, COX6A1, P4HB, TRPM7, RUSF1, EIF3A, CNOT10, GCLM, ST6GAL1, BLM, ATG14, CATSPER2, UFD1, SEPTIN9,
TBC1D22A, TRAPPC8, RPS18, SND1, AP2M1, STK24, PDXK, FANCC, DBT, XPO1, SFTPA2, EPC2, TFCP2, ENOX2, DOCK8, UBR3, TRIM24, RCC2, KBTBD2, NELFA, FNDC3B, PPP4R1, ZFAND3, CDK13, ARHGEF6,
TEAD1, PTGES2, MSN, MACC1, UBE2G1, TMEM181, PRKRA, TIAM2, H2BC8, RAB7A, WWP1, INTS8, WARS1, RPL23, MSI2, MYO18B, TNPO1, DSG2, SLC39A11, NDUFS1, ILRUN, PNISR, RBM15, REV3L, INTS10,
ZNF611, SF3B2, BSG, BEND7, OS9, CRKL, NCOA4, GAB2, CDC123, USP32, PPIP5K2, DIAPH3, BLTP1, LDAH, ABL1, FAM171A1, PRAME, PSPC1, PKP4, NAP1L4, SLC39A10, KDM3B, LPIN2, SPATA17, IDE,
MTCL2, MAPK14, BLTP3B, CAMTA1, BMPR2, GPCPD1, UBR2, EIF4G1, AP3B1, TOPBP1, PPP2R5A, NEB, ATG10, TNFAIP8, ETV6, PPP2CB, TTC7B, MED13L, SPTBN1, EDARADD, RALGAPA1, SCN9A, SAMSN1, RTN3, CLIC1,
NMT1, LARP1, TUBGCP4, APBA2, ADGRE5, SLC6A8, FNBP4, UPF1, PPP4R2, TANGO2, RAB14, CCAR1, MTRFR, CAB39, ANAPC16, MTMR3, CHD3, MAPK1, KATNA1, RPL29, ACSL4, METTL15, B4GALT5, GOLIM4, SRP72,
CDK8, ZNF496, RAD21, SLC35E1, QKI, ARHGAP21, URB1, HSF1, USP9X, MPHOSPH9, ACTN4, NDUFAF6, PLEKHA2, TTC27, ING5, SCAND3, PANK3, TBL1XR1, FLNA, ACTR2, NKTR, FHIT, RUFY2, ATP2A3, CTNNA1,
TNKS, ARB2A, GORASP2, CBFB, ANKRD13D, LIN9, NVL, TMEM165, TMC6, TANC2, HCFC1, DNMT3B, SNX3, KARS1, ATG7, BBX, MAN2B1, NT5C2, PTBP2, PRKACB, FUBP3, EXT1, TMEM50A, LRRC61, TMEM44,
GRSF1, RBBP8, LYRM4, ZMYM4, PPP4R3B, SETD2, MBD5, KIAA1328, GABRE, UCHL5, GPC5, MAP1B, ATXN10, LDLRAD3, ECHDC1, RB1CC1, CDCA2, HMGA1, ARID1A, ADD3, P2RX1, MYO1D, RPSA, ZNF804B, DPP8,
EIF4EBP2, RPL34, CSMD1, CTSD, NACC1, MDN1, TENT2, ZSCAN5A, XRCC4, PABIR2, ABL2, MACF1, MIB1, ZC3H18, SPIRE1, PIAS1, IGF2R, BRWD1, FGF13, VTI1A, ATP1A4, LYRM7, MARCHF6, PDXDC1, ELOVL5,
PDAP1, KNOP1, TCF20, TBPL1, FRRS1, SUPT3H, MOB3B, TIMP1, PPP6R3, MUSK, POLR3H, CNNM2, FOXJ3, CEP295, IQGAP2, ADGRE2, USP33, NOL11, VPS51, NCBP1, MAST2, PPM1H, MARCHF7, XRCC6, KIF2C,
ROCK1, USP48, NF1, SMARCA4, LSM8, LMNA, TNRC18, PARP1, SUSD1, RNF216, HSPG2, NUP210, GART, METTL8, ZNF562, POM121C, PPP3CC, VCL, PARK7, HERC1, CALU, MARCHF3, PUM2, HMBOX1, LRBA,
ALG5, LRP12, FYCO1, CAPZB, WDR59, NSRP1, PRELID2, CBX5, CDC5L, DSTYK, ASH2L, ACTR3C, RAB6A, SIK2, CDR2, SAFB2, ATF7IP2, UBN2, RPS5, RPLP1, UBR5, ADGRV1, PKM, WASF2, MYH9,
CENPC, RABGAP1L, DGCR2, OCIAD1, ATAD2B, PRKAR2A, BMAL2, ARL15, NUMA1, PABPC1, NFATC2IP, AOPEP, TSLIG1, USP24, RHEB, RNF115, COPS2, RNF215, TRMT11, COX8A, GSE1, NFYC, AFDN, UBR4, PPP1R10,
AAK1, DFFA, RNF149, GTF3C2, ANK3, ENSA, ACAP2, PTK2, CUX1, ENO1, PCDH9, PPA2, FOXK1, PPIL2, GYS1, HPS1, ANKRD17, APOE, NCALD, SLC7A6, FOXP1, RHOH, ZNF451
